CPC006 MCF7 24H-dorsomorphin dihydrochloride-10.0
Homo sapiens, Enrichr library LINCS L1000 Chem Pert

Set type: genes differentially expressed after treatment with a drug or compound
Resource: https://clue.io/

Up-regulated or higher (295):
C1R, OTOF, ITCH, CXCL9, ATP2A3, ZNF93, BCL7C, WASHC3, PPP2R3B, H2BC4, IDUA, CHAF1A, ADAMTSL3, SLC27A3, GDF10, ADCYAP1, CFAP45, ERBB3, NRG1, IL21R, INO80B, GABRR2, CYP1A2, ACOX3, INKA2,
ITGBL1, TSEN2, LRP2, SPRED2, CCNC, KAZALD1, PRAF2, KCNK7, CCHCR1, FAM234B, EYA1, APOE, CXCL6, AJAP1, DSTN, OSER1, CD44, CDC42, TMEM131L, COX16, XRCC4, PWP1, DDIT4, FLJ42627, ZC3H7B,
ARID1A, GTSE1, ASB9, CBFA2T3, DDX28, ADCY9, REG1CP, CA6, ARPP19, DDB2, ARHGEF6, LDLR, RFC5, ITGAX, RADX, ZNHIT1, ITPR1, PNP, ETV2, EEF1E1, CDKN2A, ZZEF1, YME1L1, ZNF329, LINC00588,
C14orf132, SH3BP5, CRX, EXOSC7, KAT7, HIVEP1, CSF3, ANXA4, CA12, EFNB2, NR2F2, CASP10, ZNF83, F12, KAT6A, FMO5, TAF1A, UBQLN2, FHL2, HSPA13, ACAN, ARHGEF9, CRISP1, XPNPEP2, ARF4,
ITIH4, DNAJC24, HADH, ATP5F1D, AKR1B1, CAPG, MAU2, BAP1, DOC2B, CERS4, PTK2B, CAP1, NR2F6, PNLIPRP1, EBF2, IRS4, CACNA1C, HGD, MALT1, DICER1, POLE2, BCR, PLPP1, NR0B1, C2CD2L,
KCND3, JAK1, ABI2, NUP85, MBNL1, TMEM63A, AKR1A1, SYNRG, GTF2I, CRCP, TRIM13, AGGF1, MAPKBP1, FOXC2, MRPL24, CCND2, CSTA, CCND3, CCDC90B, CACTIN, JPT2, IGSF9B, CCL18, APOO, GABRA3,
HDC, ELAVL1, GOLGA1, EPHA3, PTGES, RFNG, CHML, LAMB4, LMTK1, NOTCH2, ZP2, BHLHE40, DHFR, PRPSAP1, ADAR, ATP2B2, AKIRIN2-AS1, LMF2, PGRMC1, TBC1D1, CSNK2A1, ASB4, ODR4, GPR75, CAMTA1,
RASL10A, ABCA1, TJAP1, FHIP2B, DAP, MAB21L1, ATP4B, EI24, HCK, ITGA2B, STAT3, IDH2, HINT1, ANKRA2, HUNK, RAC2, RTCB, OSBPL7, ENDOU, IDS, PRC1, ZWILCH, EDEM3, NR0B2, VWA7,
AMACR, PPP3CA, ATXN10, ABL1, CSTF2T, GJB1, F13B, RAD50, AKR7A2, PGAM1, CSTB, NOSIP, ATP2B1, AASS, PNLIPRP2, CTC1, MIS18A, ASMTL, COLGALT2, PRY, CBX8, ITGB1, DMD, CCT6A, FOXL1,
ARHGAP32, PUS7L, PLEKHH3, FYN, LDB3, IFT122, ZPBP, PAX8, INF2, RAB3GAP1, AKR1C3, PTPN12, ADH5, ENSA, TAOK1, CALM3, PLSCR3, CDHR1, NPAS1, ZRSR2, HFE, BCS1L, ZWINT, MCFD2, CBX3,
MIA2, AKT2, ZNF84, CTAGE11P, UBE2C, ARG2, C2orf72, PKP3, KHDRBS3, CRHR2, SLC25A13, CYLD, COQ4, PPP1R16B, CWC25, CEP68, CHAC1, ENTPD4, LIG3, ZNF821, CLU, FOSL2, CCNL1, FDFT1, DCAF11,
AP2S1, HBS1L, ZXDC, DMXL2, RHOV, CEP76, AMPH, ZZZ3, IGHM, GATA1, LOC100499177, CST6, HLA-DRB4, NRP2, DPM2, EPHX2, HLA-F-AS1, SYNGR3, LOX, DLEU2

Down-regulated or lower (305):
HS2ST1, CENPN, NRAS, ZNF132, HAO1, DOK2, ABHD2, CDH18, DCAKD, DEGS1, UTP25, ARPP19, PLA2G15, LSR, APOC2, ETNK1, FAM50A, FMO1, IGFBP2, ACOX1, COCH, NFKB2, DHX9, RAD54L2, AKAP13,
ATF7IP, FXR1, ALAD, GJB5, CDKAL1, HOXA4, CD7, BAIAP2, AMBN, GGA3, IFNA2, CEP57, REX1BD, DSCC1, ADGRB3, NENF, AMH, ERC2-IT1, IKBKE, GIPC1, ETV4, FGFR2, GPATCH4, GYG2, AICDA,
DLG1, PPIA, EIF4G1, EMC9, APOBEC1, ATP9A, PAFAH1B3, MAP4K4, GABPB1, CDHR5, TASOR, LAMC3, ZMYM2, DST, CHRNA4, KIFBP, CEBPD, CDC16, CCDC86, TRAPPC6A, BACH1, MTMR7, CCNB2, ADGRF1, ALOX12,
ABCA4, EGFL7, PCK2, C22orf31, CALM1, MSRA, CABIN1, TPD52L2, TBC1D30, MYDGF, ADD3, GABBR2, H3-3B, TMEM242, PARP2, HGF, H6PD, ELAVL1, ALG6, TP53BP2, CBLL1, FGF18, GPRC5B, FAM193A, DLG4,
B4GALT7, PRKACB, CHTOP, CASP10, DUSP14, G3BP1, DNAJC1, DDX19A, ALOX12B, GRM4, ADIPOQ, BCAT1, ARMC9, ADAM5, TRAM2, IFT122, DGKA, ATM, B4GALT1, ADAM18, GNAL, SHB, GNPTAB, GAP43, CCNI,
ALPG, GRIN1, GOSR2, ASB1, FGF14, CASP2, GPX7, IGFALS, AKR1C1, NRSN2, FERMT2, ARF1, AMD1, GUCY1A2, HPN, PRKACA, ATP8B4, IL1B, ALDH7A1, BLNK, FLJ11292, CD209, DHX29, GFI1B, HK3,
ASGR1, CYRIB, ASTN1, GABBR1, TOR1A, NVL, GRSF1, HESX1, CD164, CEP350, ALDH3B1, ALMS1, SESN1, IMPDH1, BCAT2, EID1, FER1L4, ABHD5, CALR, HTRA1, HDDC2, FGFR1, IHH, CLASP2, TIAM1,
STAT5B, CCT5, BLOC1S1, FH, PRUNE1, THAP11, H2AC4, CDC14B, EFCAB14, ATP6V1D, TWF2, DNAJC4, CBS, BTG2, HPCA, FUT2, WNT6, CTNS, WIPF2, PSMB10, IGFBP3, CERS2, FLJ21369, ARSL, ASIC4,
NT5DC2, GFER, C7, ANKRD13C-DT, EP300, GUF1, H2AC11, CALM3, RASA1, DCC, ANGEL2, COPB2, CRISP3, LPCAT4, CAPN2, GPR161, ABCC3, NFIB, FOXG1, TAC1, ACTA1, RERGL, DTX3, CFDP1, KIAA0753,
EIF3M, CASKIN2, ANXA2P3, ATAD2, TES, CNTNAP1, HNRNPL, APRT, KIAA0509, GDI2, HAO2, ALG8, ARL1, BMAL1, H2AC6, NPY4R, ABCC10, FXR2, FLAD1, CDK9, GRIK5, EVA1B, CRYBB1, GAS7, ITFG1,
BUB1, PYGL, AKAP9, GALR3, FN1, PAICS, DUSP7, HS3ST3A1, FBXW7, BEAN1, KCNA2, GABPB1-IT1, CALD1, AMBRA1, PDE4DIP, RPS6KA1, CAPZB, ICAM3, CLCA1, CDC25A, IGF2R, SACK1E, TNFRSF21, SKP1, ARL2BP,
DAB2, DNAJA2, ADAM20, ARNT, FMO6P, FLT1, RPS6, ASS1, CARD10, PPIG, ARL6IP4, CALCRL, COASY, IER3IP1, DZIP3, ERVMER34-1, BABAM2, AP3S2, ADM, CYP17A1, PDIA6, CCNF, APP, CADM4, ACTR5,
BMI1, ACAT1, FGF2, RETREG2, HPRT1
